BRD-K49010888_-666_MCF7_24.0_h_10.0_um
Homo sapiens, Harmonizome dataset LINCS L1000 CMAP Signatures of Differentially Expressed Genes for Small Molecules

Set type: small molecule perturbation
Association: gene-small molecule associations by differential expression of gene following small molecule perturbation
Measurement: gene expression by L1000 assay

Increased expression (235):
1060P11.3, AAMDC, ACKR3, ADGRE5, ADM, AKAP12, ALDOC, ANGPTL4, APOD, AREG, ARHGEF2, ARL4C, ASNS, ASPH, ATF3, BTG1, CADM1, CAMK2N1, CAPG, CCN1, CCN2, CCN5, CCNG2, CD163, CD36,
CD55, CD9, CD99, CDKN1C, CEBPA, CEMIP2, CFD, CHI3L1, CHST15, CMAHP, COL1A1, COL6A2, COMP, CRISPLD2, CSRP1, CTSB, CTSL, DDIT3, DDIT4, DHRS3, DHRS7, DNAJB1, DNAJB9, DPYSL2, DPYSL3,
DSG2, DUSP1, DUSP4, DUSP5, ECM1, EFNA1, EGLN3, EGR1, EIF5A, ENO2, ENPP1, EPAS1, EPHX1, FABP4, FADS1, FADS3, FGFR1, FN1, FOS, FOXO4, FTH1, FXYD6, FYN, G0S2, GABARAPL1,
GABBR1, GADD45A, GATA6, GDPD5, GEM, GFPT2, GLRX, GPR137B, GRB10, GSN, GSTA1, GULP1, HBB, HEBP1, HES1, HEY1, HLA-B, HMGCS1, HMOX1, HSD17B11, HSP90B1, HSPA2, HSPA6, IDH1, IER2,
IER5, IFI27, IFI6, IFITM1, IGF2BP3, IGFBP3, IGFBP6, IL32, INHBA, INHBB, INSIG1, INSR, ISG15, ISG20, ITGA5, ITGB1, JUN, JUNB, KDM5B, KLF10, KLF2, KLF6, KLHL24, L1CAM, LAMP2,
LDLR, LGALS1, LITAF, LOXL2, LPIN1, MAFB, MAP1B, MAP1LC3B, MFAP2, MFAP5, MGST3, MKNK2, MMD, MME, MOSPD1, MSX1, MT1X, MVP, MYO10, NDRG1, NELL2, NEU1, NFKBIA, NPTX2, NR4A1,
NRCAM, NRN1, NTS, NUCB2, NUPR1, PALLD, PBXIP1, PCK2, PCSK1N, PEG10, PFKFB3, PHLDA2, PLA2G2A, PLAT, PLAU, PLIN2, PLK2, POLD4, POR, PPP1R15A, PRSS8, PSAP, PTN, PTPRF, PYGL,
RAB29, RARRES2, RGCC, RGS16, RHOB, RNASE1, RPL38, RRAS, RTN2, RTN3, S100A8, SAT1, SCD, SCGB2A1, SCPEP1, SDCBP, SELENBP1, SERPINE1, SERPINE2, SERPING1, SGCE, SGK1, SLC1A1, SLC2A3, SLC2A6,
SLC39A14, SLC67A1, SNAI2, SOX4, SPOCK1, SQSTM1, STC1, STMN2, STON1, STXBP1, SYNE3, SYNGR3, SYT1, TCF7L2, TES, TFPI, THBS2, TIMP2, TMBIM1, TMEM41B, TMSB15A, TPP1, TRIB1, TRIM2, TSC22D1,
TSC22D3, TUBB2B, TXNRD1, UBE2L6, VCAN, VCL, VEGFA, YPEL5, ZFAND5, ZFP36L1

Decreased expression (169):
ADI1, ANAPC15, ANAPC5, ASF1B, ASPM, ATAD2, ATF5, ATP5ME, AURKA, BCLAF1, BDH1, BIRC5, BRCA1, BRD8, BUB1, BUB3, C1QBP, CCL19, CCNA2, CCNB2, CCND1, CDC25A, CDC45, CDC6, CDCA4,
CDCA8, CDK1, CDK2AP1, CDKN2C, CENPA, CENPM, CENPN, CENPU, CEP55, CKS1B, CKS2, CSE1L, DBF4, DCXR, DHFR, DKC1, DLGAP5, DNAJC9, DPH2, DTL, DUT, ECHS1, EED, ERCC6L, ESPL1,
ESR1, EXO1, FANCI, FEN1, FGFR3, FN3KRP, FOXM1, GINS1, GINS2, GINS3, GRWD1, GTSE1, H2AX, H4C3, HJURP, HMGB2, HMGN2, HMMR, HSD17B10, ICAM3, IFRD2, KIF11, KIF14, KIF15, KIF20A,
KIF2C, KPNA2, LANCL2, LIG1, MAD2L1, MBNL1, MCM10, MCM2, MCM3, MCM4, MCM5, MCM7, MELK, MIS18A, MKI67, MRPL12, MRPL58, MRTO4, MSMB, MYBPC1, MYCBP, NAT10, NCAPD3, NCAPG, NCAPH,
NDC1, NDC80, NEK2, NME1, NOLC1, NOP16, NOP56, NPM3, NT5DC2, NUP62, NUP85, NUP98, ORC6, PBK, PCLAF, PCNA, PLK1, PLK4, POLA2, POLE3, POP5, PPIF, PPIH, PRC1, PSMB10,
RACGAP1, RAD51, RAD51AP1, RFC3, RFC5, RGS1, RNASEH2A, RRM2, SERPINB2, SFPQ, SHCBP1, SKA1, SMC2, SMC4, SPAG5, SPC25, SPINK5, SPRR1A, SRM, SRSF2, SRSF7, STMN1, SUV39H1, TACC3, TACSTD2,
TCERG1, TIMELESS, TIMM13, TK1, TLCD3A, TMPO, TOP2A, TPX2, TRIP13, TRIP6, TTK, TUBG1, TYMS, UBE2C, UBE2S, UMPS, VRK1, WDR12, ZWINT
